Organism: Homo sapiens
Source: Harmonizome dataset Tahoe Therapeutics Tahoe 100M Perturbation Atlas
Set type: drug perturbation
Association: gene-drug perturbation associations by differential expression of gene following drug perturbation
Measurement: gene expression by RNA-seq

Increased expression (100):
DCBLD2, CD44, AKAP12, MAP1B, HSP90AA1, HSP90AB1, STAT1, SPARC, PLOD2, MT2A, MYH9, IGFN1, EIF2AK2, MBNL1, PPFIBP1, B2M, HSP90B1, AHNAK2, RHOBTB3, FLNA, MSN, PALM2AKAP2, HDAC9, SPTBN1, ASPH,
ABCA1, APP, VEGFC, MB21D2, WWTR1, TPM3, ERRFI1, PLAT, ITGA2, LHFPL2, SMAD3, HNRNPA2B1, RRM2, E2F7, IFI6, CDH2, ANKRD36, ENO1, HIVEP3, SLC4A7, CRIM1, TOP1, NPM1, SET, PDLIM5,
PLEC, CALM2, LRRFIP1, PCBP2, ATP2B4, SP100, LDHA, HIVEP2, SMC3, ANKRD11, DNMBP, PPP1R12A, PODXL, DSPP, DNAJC5, SON, ITGA6, PTPN14, SPATS2L, TPR, CLIC1, CSTB, TMSB4X, RAI1, ITGA3,
ANKRD36C, ZNF638, ASAP2, MPRIP, CORO1C, MIB1, SYNJ2, BAZ1B, PRKDC, HNRNPU, TRIP12, NT5E, EZR, PRRC2C, RBFOX2, FTH1, RASSF8, CD59, ARHGAP23, DST, NEK7, EIF5B, LAMC1, ETS1, MYO10

Decreased expression (100):
- GAPDH (glyceraldehyde-3-phosphate dehydrogenase)
- IGFBP3 (insulin like growth factor binding protein 3)
- ADAMTS6 (ADAM metallopeptidase with thrombospondin type 1 motif 6)
- LOX (lysyl oxidase)
- ABI3BP (ABI family member 3 binding protein)
- SEMA5A (semaphorin 5A)
- FBN1 (fibrillin 1)
- ZC3HAV1 (zinc finger CCCH-type containing, antiviral 1)
- DLG1 (discs large MAGUK scaffold protein 1)
- SOD2 (superoxide dismutase 2)
- LOXL2 (lysyl oxidase like 2)
- KCNQ5 (potassium voltage-gated channel subfamily Q member 5)
- COL5A1 (collagen type V alpha 1 chain)
- COL8A1 (collagen type VIII alpha 1 chain)
- NDRG1 (N-myc downstream regulated 1)
- POTEF (POTE ankyrin domain family member F)
- COL5A2 (collagen type V alpha 2 chain)
- SCD (stearoyl-CoA desaturase)
- AUTS2 (activator of transcription and developmental regulator AUTS2)
- LOC112694756 (uncharaterized LOC112694756)
- JAZF1 (JAZF zinc finger 1)
- SLC5A3 (solute carrier family 5 member 3)
- ZBTB20 (zinc finger and BTB domain containing 20)
- UBC (ubiquitin C)
- KCNMA1 (potassium calcium-activated channel subfamily M alpha 1)
- HSPA5 (heat shock protein family A (Hsp70) member 5)
- EGFR (epidermal growth factor receptor)
- MRPS6 (mitochondrial ribosomal protein S6)
- CD99 (CD99 molecule (Xg blood group))
- RABGEF1 (RAB guanine nucleotide exchange factor 1)
- COL1A2 (collagen type I alpha 2 chain)
- RPS6KC1 (ribosomal protein S6 kinase C1)
- P4HA2 (prolyl 4-hydroxylase subunit alpha 2)
- FBXL7 (F-box and leucine rich repeat protein 7)
- SLC39A11 (solute carrier family 39 member 11)
- ACTG1 (actin gamma 1)
- ANXA2 (annexin A2)
- RBMS3 (RNA binding motif single stranded interacting protein 3)
- SERPINE2 (serpin family E member 2)
- HDLBP (high density lipoprotein binding protein)
- CCND1 (cyclin D1)
- SQSTM1 (sequestosome 1)
- TNS3 (tensin 3)
- IARS1 (isoleucyl-tRNA synthetase 1)
- SPAG9 (sperm associated antigen 9)
- HLA-E (major histocompatibility complex, class I, E)
- ANKRD10 (ankyrin repeat domain 10)
- RAB1A (RAB1A, member RAS oncogene family)
- ARL6IP1 (ARL6 interacting reticulophagy regulator 1)
- COL3A1 (collagen type III alpha 1 chain)
- ITGA5 (integrin subunit alpha 5)
- FLT1 (fms related receptor tyrosine kinase 1)
- TAGLN2 (transgelin 2)
- IFIT2 (interferon induced protein with tetratricopeptide repeats 2)
- RSAD2 (radical S-adenosyl methionine domain containing 2)
- MSI2 (musashi RNA binding protein 2)
- RIGI (RNA sensor RIG-I)
- MMP12 (matrix metallopeptidase 12)
- FN1 (fibronectin 1)
- TUBB (tubulin beta class I)
- SEC24A (SEC24 homolog A, COPII component)
- CUX1 (cut like homeobox 1)
- DHRSX (dehydrogenase/reductase X-linked)
- KDM4B (lysine demethylase 4B)
- INSIG1 (insulin induced gene 1)
- ASCC3 (activating signal cointegrator 1 complex subunit 3)
- DDX60 (DExD/H-box helicase 60)
- SDK1 (sidekick cell adhesion molecule 1)
- SEPTIN9 (septin 9)
- DDR2 (discoidin domain receptor tyrosine kinase 2)
- KDM5B (lysine demethylase 5B)
- TMSB10 (thymosin beta 10)
- SRPK2 (SRSF protein kinase 2)
- COL6A1 (collagen type VI alpha 1 chain)
- SPDYA (speedy/RINGO cell cycle regulator family member A)
- TANC2 (tetratricopeptide repeat, ankyrin repeat and coiled-coil containing 2)
- LAMA5 (laminin subunit alpha 5)
- TNFRSF10B (TNF receptor superfamily member 10b)
- TAOK1 (TAO kinase 1)
- MARCKS (myristoylated alanine rich protein kinase C substrate)
- GLG1 (golgi glycoprotein 1)
- GARS1 (glycyl-tRNA synthetase 1)
- CERT1 (ceramide transporter 1)
- DPYSL2 (dihydropyrimidinase like 2)
- REV3L (REV3 like, DNA directed polymerase zeta catalytic subunit)
- MBD5 (methyl-CpG binding domain protein 5)
- LMNA (lamin A/C)
- SERPINE1 (serpin family E member 1)
- TIMP2 (TIMP metallopeptidase inhibitor 2)
- SLC39A14 (solute carrier family 39 member 14)
- FNDC3A (fibronectin type III domain containing 3A)
- PFKP (phosphofructokinase, platelet)
- CAVIN1 (caveolae associated protein 1)
- IRF2BP2 (interferon regulatory factor 2 binding protein 2)
- S100A10 (S100 calcium binding protein A10)
- MDM2 (MDM2 proto-oncogene)
- NUFIP2 (nuclear FMR1 interacting protein 2)
- AKT3 (AKT serine/threonine kinase 3)
- SAR1A (secretion associated Ras related GTPase 1A)
- MARCHF7 (membrane associated ring-CH-type finger 7)

Gene list: Fluvoxamine (maleate)_A-172
Fluvoxamine (maleate) perturbation in A-172 cell line (Tahoe Therapeutics)
